Set: SHISA9
Organism: Homo sapiens
Source: Harmonizome dataset CM4AI KOLF21J CRISPRi Gene Perturbation Atlas
Set type: gene perturbation
Association: gene-gene perturbation associations by differential expression of gene A following perturbation of gene B
Measurement: gene expression by RNA-seq
shisa family member 9 (NCBI Entrez Gene Database, 729993)

Increased expression (253):
TNFSF15, ADAMTSL2, PCDHGA7, FBXO48, ARHGDIB, NELL1, TPTE, GRIN3A, C1QL2, PRRT1, UPK3A, OR2B6, GSE1, PRRX1, PAQR6, CD79B, FIBIN, UAP1L1, PRDM1, SLC22A9, VTN, CARMIL3, CCDC74B, FOXP2, SLC44A4,
LAMB4, PLEKHD1, IGFL4, SPINK6, CX3CL1, SCG2, SLC4A9, TXNDC8, SLC16A11, KLRK1, PRELP, ZNF208, CRB1, ALOX15, PCDHB7, SLC46A2, PDYN, MBLAC1, RIMBP2, SPDYE4, GUCY2F, PTGER4, RPL3L, LCN15, UBA7,
PSCA, LRRC63, SPAG6, SBF1, BMP1, MYO10, TPSD1, CXCL1, KCNRG, SLC16A6, GFAP, RSPO3, CEP295NL, SIGLEC9, HP1BP3, ZNF718, SLC30A4, SFXN3, SLC23A3, VAMP1, ACY3, SCGN, CATSPERT, SRGN, SLC2A5,
COL3A1, LMNTD1, IFIT1B, NHLH1, DYNLRB2, F5, NPIPB7, MSH5, FAM131C, ACER1, MGAM, CLDN14, SPMIP10, STRIT1, SPMIP8, SERTM2, MARCHF10, CBLIF, SPACA9, CPHXL2, TLE7, TMOD4, GBP4, OOSP1, EXOC3L2,
PLA2G12B, PDILT, COL19A1, NTRK2, MYT1L, GJA4, RNF17, VIT, ABCC9, CD274, SRMS, LILRA4, GRXCR1, TMEM229B, FOXD1, ESR1, NHLRC4, SIM2, CBLN3, MEOX2, MAG, CHRD, NXPE2, NXPE1, CLDN9,
KLHL33, CHRNG, PDCL2, ISL1, ADARB2, PDZRN4, CYP24A1, FBXL22, KLK7, KLK4, PRPH, SAMD7, CALR3, SPEF1, RUMY3, MUC13, URAD, RSPH10B2, BTNL8, FAM163A, SULT2A1, SLC6A12, ARG1, CREG2, PEBP4,
IRGM, CGB7, PCDHGA3, ITGB2, CRYBA1, SLA, ADAP1, SERPINB8, MEPE, ADAM18, ETV3L, SYT5, TMEM255A, MB, LRRC24, HLA-DQB1, MSMP, RBBP8NL, LOXHD1, TF, ZGLP1, SIGLEC11, PHOX2A, PRPH2, DLX6,
NT5C1B, ADGRD1, IDI2, BCL2L10, CD27, SEZ6L, CLCF1, NLRP1, ZNF396, RP1, MMP10, SPDYE2B, CASR, TGM6, TRAM1L1, NOS3, RERGL, CYP2C19, ICAM4, CD226, FGF6, CCDC87, RNASE7, WAS, PRSS21,
GRM2, RIOK2, MEIG1, PODN, AMPD2, DAZAP2, MMP3, GH2, FADS6, ABHD1, NTSR1, ACSM1, AGR2, BMX, MUC5AC, MFSD6L, OR9Q1, KCNC2, CARD6, COL6A5, VAX2, DCAF12L1, NUTM2B, ABCA10, EPB41L4A,
USP35, CNOT6L, HNMT, TSPAN14, GFPT2, TMEM163, ASTN1, FRG1, FUBP3, COX17, RBM34, AP3S1, COX7A2L, TENT4A, MGRN1, SEZ6L2, KDM2B, CCNQ, KCNC1, RB1CC1, MPZL2, TACC1, SESTD1, EFEMP1, DHRS12,
PACRGL, APAF1, MRPL57

Decreased expression (96):
TEP1 EMILIN2 ERICH5 TMEM79 BAK1 AGFG2 MSH6 ZNF763 SMYD3 NWD1 PPARGC1A ACSM3 FGF19 FGF18 CC2D2B FAM3C MYL6B CYP26A1 ANPEP SOX11 HYAL1 F7 BMP2 BTBD17 SCARB2
GSTM2 NOL3 NUDT5 DUS3L LRRC3 CD24 ZFHX4 NAT9 SERPINB4 ABI3 VEGFD SP140L SUCLG2 SHISA9 DAD1 DECR2 ALG1L2 PAG1 ZBTB22 DXO STK16 CFAP74 GGNBP2 NAA40 ATP5F1B
B3GLCT ZNF185 HAT1 EFCAB7 ECRG4 TRPC6 PEPD BLOC1S3 RPL21 FAM219B HIVEP1 ACSL3 RPS24 ACBD5 SRRT CKLF ASIC1 RBM45 COMMD10 AFDN SLCO4A1 PSMD7 ZER1 SEH1L PPP1R13B
TMEM43 TCF4 ZBTB9 RUNX1 SAMD1 CUZD1 NDUFA11 CEP350 CALN1 NSDHL KXD1 CCT7 FAM199X RNF169 GBGT1 FBRS MRPL23 SMYD5 MDH1 ACTR1A GSPT1
